Gene list: Eumyc Wt Nk Cells GSE121448 1
Species: Mus musculus
Database: Enrichr library RNAseq Automatic GEO Signatures Mouse
Study: GSE121448
Set type: genes differentially expressed between conditions of a GEO RNA-seq study

Up-regulated or higher (250):
Plcg2, Prc1, Itm2c, Cd38, Cip2a, Rfc5, Psmd2, Gm10359, Rnf19b, Pgk1, Cd24a, Asb2, Ca2, Glrx, Tfdp1, Acsl5, Bcl2a1b, Mthfd1, Gpi1, Manf, Sh3tc2, Cnp, Spag5, Gyg1, Ube2s,
Eno1, Cycs, Kif23, Epb41l2, Ncapd2, Klra6, Asns, Myo1e, Ccl4, Cd22, Actn4, Sik1, Mrgpre, Ak2, Dlgap5, Ldha, Cdc20, Bub1b, Il21r, Naprt, Cyth3, Art2b, Prr11, Nhp2, Coro1c,
Canx, Hic1, Chst2, Psmb7, Polq, Cldn13, Gsr, Ucp2, Hmmr, Pnp, Ube2c, Ptpa, Rbbp8, Jaml, Gtse1, Sdf2l1, Rnf43, Dusp6, Cox5a, Atf6, Pdcd1, Bak1, Ssr2, Pklr, Aspm,
Synj2, Rnf26, Trgc4, Aldoa, Pltp, Gdf11, Foxm1, Myo5a, Tnfsf10, Plscr1, Bspry, Pgam1, Bmp2k, Smc2, Rangap1, Tuba1c, Pim2, Epop, 2900026A02Rik, Actg1, Alyref, Ppa1, Ctsb, Odc1, Gpr55,
Tpx2, Pou2af1, Cdca4, Blmh, Psmd1, Gpr18, Stk32c, Cables1, Mapkapk2, Fam174b, Stk39, Ighv1-82, Ryr1, Gjb2, Fzr1, Map4k1, Med14, Gm10123, Igkv9-124, Chst11, Rrm1, Ccnb1, Zdhhc2, Tal1, Kpna2,
Pkm, Mt2, Igkv1-117, Pglyrp1, Ighg2c, Sema4d, Slc25a5, Nol10, Gzmk, St3gal5, Lilrb4b, Clec4d, Acot7, Ptpn13, Lilrb4a, Gimap7, Pgd, Arhgef6, Rpn1, Psat1, Litaf, Pdia3, Isyna1, Magohb, Prelid1,
Adam8, Ehd1, 2610318N02Rik, H2-Eb1, Cenpe, Itgax, Hip1, Nefh, Psmb5, Cdca8, Actb, Kif14, Clic1, Cit, Adap1, Knl1, Atp2a2, Nek2, Cep170b, Plk1, Ywhah, Dclk2, Calm3, Bard1, Cd3g,
Ifi211, Ermap, Fgr, Abcc4, Kif22, Top2a, Srm, Apaf1, Hells, Cyrib, Hdgf, Endod1, Incenp, Gm12671, Psmb2, Rps6ka1, Spp1, Cdkn2c, Igkv4-57-1, Aurka, Ccna2, Lag3, Nudc, Itgb3, Gfi1b,
Tfrc, Arpc4, Irf4, Gnpda1, Lpgat1, 2810047C21Rik1, Tigit, Aqp1, Cd7, Arhgap11a, Lrrc59, Paqr4, Iqgap3, Gapdh, Atxn1, Egr1, Pdia6, Stt3b, Ckap5, Trim59, Marcksl1, Cd160, Ca1, GM20390, Niban1,
Tdg, Klri1, Rsu1, Gas2l3, Fen1, Galns, Rrm2, Lrrc8b, Gzmb, H2ax, Slc39a6, Snx25, H3c8, Pdk3, Lcp1, Erap1, Hmgb2, Coro2a, Pdia4, Il12rb1, Dll1, Arpc3, Xpnpep1, Gm15387, Gcnt1

Down-regulated or lower (250):
4833420G17Rik, 4930544D05Rik, 9330151L19Rik, Abtb3, AC109138.1, AC149090.1, Acrbp, Acvr2a, Akap8, Akap8l, Akr1b10, Alkbh2, Amer1, Ankrd16, Anks3, Ankzf1, Ap4b1, Ap4m1, Araf, Arglu1, Arhgef18, Arl10, Arl4c, Arl4d, AU022252,
Axin2, B3gnt5, Brf1, Btg2, Carns1, Cbx7, Ccdc117, Ccdc137, Ccdc171, Ccnj, Ccnl2, Cd1d1, Cdc20b, Cdh22, Cdk16, Cdkn1b, Cerk, Ces2d-ps, Chkb, Chrne, Cited4, Clcf1, Clec2i, Clk1, Clk2,
Clk4, Cmah, Crebl2, Cuedc1, Cxcr4, Cym, Dbp, Dcp1b, Degs2, Dennd6b, Dmtf1, Dnajb1, Dnajb4, Dnase1l2, Dvl1, Dynlt1c, E4f1, Edrf1, Eif4a2, Elac1, Enpp4, Epha1, Ephb6, Fam117a, Fam53b,
Fbxl12, Fbxl2, Fcgr2b, Fcsk, Fmo1, Fos, Frat2, Gaa, Galnt10, Gigyf1, Gm11346, Gm14125, Gm20605, GM42641, Gm6505, Gna11, Gpatch11, Gramd1a, Gramd2b, H2-K2, Ppox, Hdhd5, Hmgb1-ps8, Hnrnph1, Hoxb3,
Hoxb4, Hs3st3b1, Il18r1, Impact, Inafm1, Ing4, Insr, Ivd, Izumo4, Kcnj8, Kdm3a, Klc4, Klhl17, Klhl21, Klra13-ps, Klrd1, Klre1, Klrk1, Ldb1, Leng8, Lratd2, Sap25, Lrp6, Lrrc45, Maf1,
Mib2, Mthfr, Mtx3, Mxd4, Mylpf, Nckap5l, Ndor1, Nebl, Neurl3, Nr1d2, Nradd, Nsg2, Nufip2, Orai2, Osbpl5, Otud1, Pan3, Parp8, Pced1a, Pcf11, Pde4d, Per3, Pex26, Pgap6, Phf1,
Pik3r2, Pisd-ps1, Pisd-ps2, Pla2g4b, Plekha5, Plekhn1, Pnisr, Pnrc1, Pogz, Pou6f1, Ppm1j, Ppp1r15a, Ppp4r1l-ps, Prpf39, Pxylp1, Qrfp, Rab27b, Rabggta, Ranbp6, Rbm12b1, Rbm12b2, Rbm39, Rere, Ripor3, Rnf125,
Rnf167, Rsrp1, S1pr1, Safb2, Selenop, Sesn1, Sfi1, Sgk1, Sh2b1, Sidt1, Sike1, Slc20a1, Slc25a23, Slc25a27, Slc38a6, Slc9a9, Smad7, Smarcd3, Snrnp48, Snrnp70, Snx33, Sox4, Spo11, Srsf5, Stard10,
Stx17, Tafa3, Tef, Tmem87b, Tmppe, Tnfrsf22, Tob1, Trdc, Trim11, Trim12a, Trim39, Trp53inp1, Tspyl2, Ttll3, Txnip, Uspl1, Uvssa, Vamp1, Vamp2, Vegfa, Vezf1, Ypel1, Ypel3, Ythdc1, Zbtb10,
Zbtb39, Zbtb48, Zbtb6, Zfp1002, Zfp12, Zfp169, Zfp260, Zfp36l2, Zfp395, Zfp420, Zfp51, Zfp560, Zfp579, Zfp658, Zfp715, Zfp827, Zfp874a, Zfp874b, Zfp949, Zgpat, Zkscan14, Zkscan3, Zmym5, Zmym6, Zscan26
